Set: CPC004 MCF7 6H-nsc 663284-10.0
Species: Homo sapiens
Database: Enrichr library LINCS L1000 Chem Pert
Set type: genes differentially expressed after treatment with a drug or compound
Resource: https://clue.io/

Up-regulated or higher (42):
- PPP6R1 (protein phosphatase 6 regulatory subunit 1)
- PDE4DIP (phosphodiesterase 4D interacting protein)
- REEP4 (receptor accessory protein 4)
- SNX11 (sorting nexin 11)
- RAB11FIP2 (RAB11 family interacting protein 2)
- CDC42EP1 (CDC42 effector protein 1)
- DDX19A (DEAD-box helicase 19A)
- NPAS2 (neuronal PAS domain protein 2)
- MYCBP (MYC binding protein)
- KCNS1 (potassium voltage-gated channel modifier subfamily S member 1)
- AP3S2 (adaptor related protein complex 3 subunit sigma 2)
- ATN1 (atrophin 1)
- NR4A2 (nuclear receptor subfamily 4 group A member 2)
- CRYGB (crystallin gamma B)
- PPP1R14B (protein phosphatase 1 regulatory inhibitor subunit 14B)
- ANGPT2 (angiopoietin 2)
- ITGB3 (integrin subunit beta 3)
- AASS (aminoadipate-semialdehyde synthase)
- CRYGC (crystallin gamma C)
- APBB2 (amyloid beta precursor protein binding family B member 2)
- ARHGAP19 (Rho GTPase activating protein 19)
- G6PC2 (glucose-6-phosphatase catalytic subunit 2)
- NPEPL1 (aminopeptidase like 1)
- PPFIBP2 (PPFIB scaffold protein 2)
- MAPKBP1 (mitogen-activated protein kinase binding protein 1)
- ALDH4A1 (aldehyde dehydrogenase 4 family member A1)
- PPP2R5D (protein phosphatase 2 regulatory subunit B'delta)
- AK2 (adenylate kinase 2)
- PTMA (prothymosin alpha)
- MVB12B (multivesicular body subunit 12B)
- BTBD7 (BTB domain containing 7)
- RREB1 (ras responsive element binding protein 1)
- DUSP7 (dual specificity phosphatase 7)
- RPA1 (replication protein A1)
- RNF167 (ring finger protein 167)
- FGA (fibrinogen alpha chain)
- ARID4B (AT-rich interaction domain 4B)
- SOX11 (SRY-box transcription factor 11)
- GYS1 (glycogen synthase 1)
- PTK2B (protein tyrosine kinase 2 beta)
- CTNND1 (catenin delta 1)
- DOCK9 (dedicator of cytokinesis 9)

Down-regulated or lower (32):
- APMAP (adipocyte plasma membrane associated protein)
- ATP5MJ (ATP synthase membrane subunit j)
- ATP6V1D (ATPase H+ transporting V1 subunit D)
- CACNB1 (calcium voltage-gated channel auxiliary subunit beta 1)
- CASP1 (caspase 1)
- CAT (catalase)
- CD86 (CD86 molecule)
- CDC14B (cell division cycle 14B)
- CDK5R1 (cyclin dependent kinase 5 regulatory subunit 1)
- CHL1 (cell adhesion molecule L1 like)
- CLUL1 (clusterin like 1)
- CMPK1 (cytidine/uridine monophosphate kinase 1)
- CPNE3 (copine 3)
- CTBP2 (C-terminal binding protein 2)
- DAP (death associated protein)
- EML3 (EMAP like 3)
- EPB41L1 (erythrocyte membrane protein band 4.1 like 1)
- GFAP (glial fibrillary acidic protein)
- MBNL1 (muscleblind like splicing regulator 1)
- MYG1 (MYG1 exonuclease)
- NOSIP (nitric oxide synthase interacting protein)
- NR2E3 (nuclear receptor subfamily 2 group E member 3)
- NTRK2 (neurotrophic receptor tyrosine kinase 2)
- PLXND1 (plexin D1)
- PRB1 (proline rich protein BstNI subfamily 1)
- PTPRC (protein tyrosine phosphatase receptor type C)
- TBC1D1 (TBC1 domain family member 1)
- TMEM230 (transmembrane protein 230)
- TOR1A (torsin family 1 member A)
- TRAF5 (TNF receptor associated factor 5)
- UFM1 (ubiquitin fold modifier 1)
- ZNF83 (zinc finger protein 83)
